Organism: Homo sapiens
Source: Harmonizome dataset Carcinogenome Chemical Perturbation Carcinogenicity Signatures
Set type: small molecule perturbation
Association: gene-small molecule perturbation associations by differential expression of gene following small molecule perturbation
Measurement: gene expression by L1000 assay

Increased expression (25):
- ABCC5 (ATP binding cassette subfamily C member 5)
- DYNLT3 (dynein light chain Tctex-type 3)
- NMU (neuromedin U)
- ADRB2 (adrenoceptor beta 2)
- PPARG (peroxisome proliferator activated receptor gamma)
- CASP2 (caspase 2)
- MAPKAPK5 (MAPK activated protein kinase 5)
- PLSCR1 (phospholipid scramblase 1)
- TIAM1 (TIAM Rac1 associated GEF 1)
- WASF3 (WASP family member 3)
- JADE2 (jade family PHD finger 2)
- HLA-DRA (major histocompatibility complex, class II, DR alpha)
- SSBP2 (single stranded DNA binding protein 2)
- ADAT1 (adenosine deaminase tRNA specific 1)
- TNIP1 (TNFAIP3 interacting protein 1)
- TBP (TATA-box binding protein)
- EIF2S3 (eukaryotic translation initiation factor 2 subunit gamma)
- APBB2 (amyloid beta precursor protein binding family B member 2)
- CYCS (cytochrome c, somatic)
- AP1S2 (adaptor related protein complex 1 subunit sigma 2)
- ZNF394 (zinc finger protein 394)
- CHST2 (carbohydrate sulfotransferase 2)
- STUB1 (STIP1 homology and U-box containing protein 1)
- NKAPD1 (NKAP domain containing 1)
- TOMM22 (translocase of outer mitochondrial membrane 22)

Decreased expression (38):
- PCNA (proliferating cell nuclear antigen)
- ST6GALNAC2 (ST6 N-acetylgalactosaminide alpha-2,6-sialyltransferase 2)
- ALDH1A1 (aldehyde dehydrogenase 1 family member A1)
- CAB39 (calcium binding protein 39)
- PPP2R3C (protein phosphatase 2 regulatory subunit B''gamma)
- CDC20 (cell division cycle 20)
- TARBP1 (tRNA guanosine 2 -O-methyltransferase TARBP1)
- MAPK13 (mitogen-activated protein kinase 13)
- HLA-DMA (major histocompatibility complex, class II, DM alpha)
- CCNB2 (cyclin B2)
- MAP7 (microtubule associated protein 7)
- LOC124907782 (dual specificity protein phosphatase 22)
- DNAJB6 (DnaJ heat shock protein family (Hsp40) member B6)
- OXA1L (OXA1L mitochondrial inner membrane insertase)
- WASHC4 (WASH complex subunit 4)
- CLIC4 (CLIC family member 4)
- SLC7A5 (solute carrier family 7 member 5)
- CCNB1 (cyclin B1)
- FGFR4 (fibroblast growth factor receptor 4)
- CASP7 (caspase 7)
- PDHX (pyruvate dehydrogenase complex component X)
- SNX11 (sorting nexin 11)
- FSHB (follicle stimulating hormone subunit beta)
- CSHL1 (chorionic somatomammotropin hormone like 1)
- HSD17B3 (hydroxysteroid 17-beta dehydrogenase 3)
- ARHGAP22 (Rho GTPase activating protein 22)
- PGM1 (phosphoglucomutase 1)
- MCM6 (minichromosome maintenance complex component 6)
- FIS1 (fission, mitochondrial 1)
- GH2 (growth hormone 2)
- POU1F1 (POU class 1 homeobox 1)
- SCGB1D2 (secretoglobin family 1D member 2)
- SERPINB7 (serpin family B member 7)
- FOXL2 (forkhead box L2)
- CSH2 (chorionic somatomammotropin hormone 2)
- SNRPB (small nuclear ribonucleoprotein polypeptides B and B1)
- GH1 (growth hormone 1)
- CHD6 (chromodomain helicase DNA binding protein 6)

Set: CRCGN008_HEPG2_24H:F15
dehydroisoandosterone 10.0 um perturbation at 24 h in HEPG2 (Carcinogenome)
